Organism: Homo sapiens
Source: Enrichr library RNAseq Automatic GEO Signatures Human
Set type: genes differentially expressed between conditions of a GEO RNA-seq study

Up-regulated or higher (250):
ABCC5, ABCC6, ABHD4, AC090094.1, ACAP3, ACVR1, ADGRF3, AFF2, AKAP8L, AKR1B1, AKR1C3, AL135787.1, ANKRD10, ANKRD50, ARRDC4, ASPH, ASPM, ATF1, ATN1, ATP10D, ATXN1, ATXN2, BLTP3B, BMAL1, BPTF,
CARD19, CARD6, CBL, CDK5RAP2, CDKN3, CEP20, CIITA, CLEC1A, CLIP4, CLN8, CMTM8, CMYA5, CSF2RA, CTD-3088G3.4, CTNNAL1, CYB5R1, CYTIP, DDX39A, DIP2A, DLD, DLG4, DNAJB4, DNAJC6, DNMBP, DNTTIP2,
DOCK2, DVL1, DYRK1B, E2F6, EDNRB, EID3, EIF4B, ELOA, EPHB4, ERF, EVI2A, EVI2B, F2RL2, FAM151B, FAM171B, FAM47E, FASN, FASTKD5, FBXL19, FBXO30, FNBP4, FOSL1, FST, GABARAPL1, GBE1,
GCKR, GCLM, GLA, GLCCI1, GPR34, GRAMD4, GREB1L, GSR, HDIP1, HEBP1, HIPK2, HNRNPDL, HNRNPL, HSF2, HSF4, ICAM4, IFNB1, ILF3, ILRUN, INPPL1, INTS2, ISCU, KCNH8, KEAP1, KHDC4,
KIAA1549, KIF13A, KITLG, KLC1, KLHL21, KMT2C, LLGL1, LRP12, LYST, MAFG, MAMLD1, MAP7D1, MBD3, MCU, ME1, MEGF9, METTL8, MGAT5, MITF, MKNK1, MMD, MRNIP, MTHFD2L, MYO7A, NBPF19,
NCOA3, NEK4, NETO2, NLGN3, NMT2, NOTCH3, NPL, NSUN3, NUP153, OSGIN1, OTUD3, PACC1, PANX2, PCF11, PCSK5, PDCL, PDE7A, PDK3, PGD, PHACTR1, PHF23, PIR, PITHD1, PLEKHM2, PLEKHM3,
PLIN2, PNN, PPIF, PQBP1, PRDM10, PRPF38B, PSMD1, PSMD11, PTCHD1, PTGR1, PTPN12, PWWP2B, RALA, RANBP9, RARG, RBKS, RBM15, RDH10, RFX1, RGL2, RHEX, RIT1, RNF2, RP11-288H12.3, RP11-443P15.2,
RP11-651P23.4, RPL37P6, RPS6KC1, SAFB, SAFB2, SELENOI, SETD5, SFPQ, SIK2, SLC12A8, SLC23A2, SLC6A6, SLC7A11, SLC9A9, SLCO2B1, SMARCE1P6, SOX12, SPATS2, SPTA1, SQSTM1, SRRT, SRXN1, SSH1, SSH2, STARD8,
STRBP, STX18, SUDS3, SULT1A3, TALDO1, TANC1, TBC1D29P, TDP2, TEAD3, TEC, TFPI, TKT, TLK1, TMED7-TICAM2, TMEM116, TMEM255A, TMOD1, TMTC3, TNFSF18, TPP2, TPST2, TRIM16, TRIM16L, TRIM24, TRIP6,
TRRAP, TTLL4, TUT7, TXNRD1, U2AF2, UBE2H, UBN2, UBR1, UBXN6, UBXN7, UNC45A, VDAC3, VPS13A, WDR26, WNT5A, YOD1, ZBTB41, ZBTB7B, ZC3HAV1, ZFAND2B, ZNF143, ZNF219, ZNF316, ZNF628, ZNF746

Down-regulated or lower (250):
AARS2 ACP2 ACTB ACVRL1 ADAM19 ADAM23 ADAMDEC1 ADAT1 ADGRE2 ADRB2 AF165138.7 AK4 AKAP7 ALDH1L2 AMIGO2 ANKRD22 ANO7L1 AP3S2 APOBEC3H APOL1 ARB2A ARFRP1 ARHGAP1 ARHGAP45 ARHGEF19
ASAH2B ASCL2 ASNS ASS1 ASTE1 B4GALT7 BAALC BATF3 BCL2L11 BLNK C11orf71 C5orf22 C6orf120 CA12 CASP5 CCDC71 CCL18 CD70 CD72 CDKN1A CHCHD7 CHI3L2 CISH CNTLN CNTNAP1
CR1 CSAG3 CSF2RB CSTA CTHRC1 CXCL13 CXCR5 CXorf38 DCAF4 DHRS12 DMAC2L DSTYK EBAG9 EEF2KMT EHHADH ELAC1 ENDOD1 ENPP2 ENTPD5 ERMARD FAM168A FAM20A FAM217B FBXL4 FBXO4
FFAR3 FLVCR2 FPGS FPR2 FUT4 FXYD2 FXYD6 FZD6 GART GCNT1 GGACT GIMAP2 GIMAP6 GJA4 GJD3 GLIPR2 GPX8 GTPBP10 H6PD HEXD HEXIM2 HMGCL HSPBAP1 IDNK IFITM2
IGF1R IGFBP3 IL4I1 IRF4 ITGA9 ITIH4 JAK3 KCNN4 KCNRG KCTD14 KLHL27 LAD1 LAIR1 LANCL1 LENG8 LENG9 LILRA1 LILRA5 LRRC3 LRRN2 LZTFL1 MACROH2A2 MAF MAPK11 MARCHF2
MARCKSL1 MARVELD2 MEP1B MT1A MT1M MYH11 MYO1A NBPF7P NCK1 NDRG1 NDUFC1 NECTIN3 NEK3 NFE2L1 NMRK1 NOD1 NUAK2 NUDT18 NUDT3 OSCAR OSR2 PAG1 PAQR8 PAX5 PCED1B
PDCD1LG2 PEX11B PIK3R1 PLEKHA2 PLGRKT POFUT1 POLA2 PPP1R3B PPP1R3G PRKAR1B PRMT7 PRR5L PRRC1 PSEN2 PSMB10 RBM34 RBM43 RECQL5 RELT RFX5 RGS20 RHEBL1 RIPK3 RMI1 RMI2
RNASEH1 RND1 RP11-1036E20.7 RP11-15H20.8 RP11-27I1.4 RP11-497H16.7 RP11-61L23.2 RP11-726G1.1 RP11-848G14.2 RP5-1028K7.3 RUBCNL RXFP1 SAA1 SAA2 SEMA4B SEMA6B SERPINB4 SERPINB7 SH3PXD2B SLA SLAMF1 SLC26A2 SLC26A4 SLC26A9 SLC7A7
SLC8A1 SMAD7 SMIM29 SNRPA SOCS1 SOCS2 SORBS3 SPATA31H1 SPATC1 SPRYD3 ST6GALNAC2 STIMATE STIMATE-MUSTN1 SULF2 TBCEL THAP6 THBS3 TIAM2 TINF2 TMCC2 TMEM128 TMEM168 TNS1 TPD52 TPI1P2
TRIM31 TRIM34 TRIM66 TSPAN31 TTC7A TTF2 TTPAL TUBE1 TXLNGY UBA7 UFL1 UPB1 USP40 VAV1 VPS36 VSIG10L VTN ZC3H12D ZFP62 ZNF213 ZNF25 ZNF311 ZNF397 ZNF518A ZNF841

Gene list: Marcrophages Lipopolysaccharide Bcat1 Erg240 GSE148701 1
Study: GSE148701
